Organism: Homo sapiens
Source: Enrichr library LINCS L1000 Chem Pert
Set type: genes differentially expressed after treatment with a drug or compound
Resource: https://clue.io/

Up-regulated or higher (51):
NPRL3 IL22RA1 DTNA MARS1 ZWINT HAVCR1 PLA2G2E SIGLEC8 ITPK1 ASAP2 KLHL22 PTPRJ IPPK ABCC5 NR0B2 PPIA OGT PSMD10 IBTK JUN NPTN IGFALS KLHL27 HNRNPA3 SOS2
PRKCI NR0B1 GAPDH PPFIBP2 LOX PDE4DIP NOX4 TM4SF1 SLC27A3 TAPBPL VPS26C PTPN21 ZXDB LIMK1 L1CAM IGHMBP2 TBC1D1 COX7C RTN3 SPICE1 ZWILCH KCNQ2 COPS8 NR3C1 HMOX1
IGHM

Down-regulated or lower (49):
ABHD5, ADGRB1, ADGRB3, APOC4, ARRB2, ASAP3, ASGR2, ASMT, ATAT1, BABAM2, BAHD1, CACNB1, CAPNS1, CAPRIN1, CASP10, CCDC33, CCDC40, CCDC81, CD7, CGREF1, CUEDC1, DCPS, DENR, EID1, FH,
GABRP, GABRR2, GULP1, H4C4, HCG4, HDGFL3, HSD17B12, IKBKE, KEAP1, PGRMC1, POLR1HASP, RETREG2, ZNF839, ZNF84, ZNF93, ZNHIT1, ZNRF4, ZP2, ZPBP, ZRSR2, ZSCAN12, ZSCAN16, ZYX, ZZEF1

Set: CPC016 MCF7 6H-cilostamide-10.0
